Experiment: RUNX1 KO MOUSE GSE34292 CREEDSID GENE 2396 UP
Species: Mus musculus (genes given as human orthologs)
Database: ChEA3 benchmark signatures
Content: genes that go up after a single transcription factor is knocked out, knocked down or overexpressed (GEO study)

Genes (253):
NDUFS1, LRRC59, SDF2L1, ANG, CD74, IL33R, TNIP3, PNLIPRP2, GPD2, SLC35F2, AQP8, CILP, FCGR2B, ANGPTL1, CD55, MST1, DKKL1, USP18, PLA2G5, CCR10, DDB1, CHAC1, EGLN3, FKBP11, HSPH1,
CD2, RUMY1, PLET1, FCGR3A, SLC5A8, STAT2, ALDH18A1, MYO18B, RAB15, EVX1, PBK, CLCA2, CD53, LRR1, RASD1, ETV4, NPL, ARHGDIB, MYO1G, ATP12A, CLCA4, ADGRF1, UNKL, SELPLG, STXBP1,
F13A1, ACOT13, NOXA1, CSF2RBP1, ANXA13, C4BPA, NMU, ANTKMT, MED4, LY86, CCL11, NAPSA, COL6A5, HCRTR1, NME1, OOSP1, B3GNT5, CD79B, SLC1A4, HOXB13, PCSK9, EFEMP1, THBS4, GPR15, SPTA1,
SRGN, FOXQ1, BAG2, ALDH1L2, PIK3CG, CAPN9, RNASE6, SLC1A1, PDIA6, MLPH, IGHM, MFSD2A, SAA3P, LYPD2, NT5E, P2RY10, DMP1, MANF, NCAPG2, ITGB7, SMPDL3B, MMP9, ITLN1, QSOX1, CORO1A,
BANP, GPX2, SLC7A5, C1QA, SERP1, BHLHA15, LCE3C, LMAN2, RETNLB, BMAL2, TMBIM4, ME1, CLCA3P, ERO1A, LBH, WEE2, SCIN, LAX1, DNASE1L3, PSAT1, FEN1, TRABD, H1-0, LILRB1, BAG1,
CD177, ZC3H12A, SPCS3, LY6K, PRG3, TENT5C, CLCA1, TNFRSF13B, FCGBP, SND1, MPTX1, GPR34, SAA1, SLCO4A1, EXO1, ST3GAL1, VPS51, EVI2A, SERPINI2, GBP6, FRMD3, TG, ARHGAP30, GFI1, PLD4,
MTHFD2, DERL3, LCP1, SEC11C, MRC1, KIFC1, GADD45G, GATA3, ST3GAL4, GBP4, CNN1, KDELR3, ADGRE1, ITGAL, NFIL3, HIF1A, ST3GAL6, CCL8, H2AX, TRPV6, TYROBP, GRP, IL5RA, AIF1, CD48,
CALCB, GRPR, TNFRSF13C, PHGDH, REG4, HSPA5, SFRP4, WDFY4, CHST13, HVCN1, REG3G, PNLIPRP1, CXCL14, TRAT1, GML, SPRR1A, SSR2, PLA2G2A, GPR176, GLIPR1, COL5A2, CEBPD, PYCR1, PF4, SLC35B1,
MX1, CKS1B, WNT2, SEMA7A, BHMT2, MMP13, FARSB, IDI1, CD52, PRSS53, DUOXA2, ASNS, SLC22A1, SYCN, C1QC, LGALS12, JCHAIN, MYRIP, CLEC10A, DYNLL1, TNFRSF17, FBLN2, CRISP3, DUOX2, PIGR,
MCM2, FAM221A, GSDMC, GMDS, ADM, CRELD2, SP9, PHLDA1, NCKAP1L, AQP4, LOXL2, PLA2G4C, SPINK4, ARHGAP25, SAA2, KRTAP21-1, RARS1, RASA4, POU2AF1, CLPS, SYNM, MAP4K1, MATN2, LY6D, FN1,
TMEM52B, CHAF1A, APOH
